Organism: Homo sapiens
Source: Harmonizome dataset LINCS L1000 CMAP CRISPR Knockout Consensus Signatures
Set type: gene perturbation
Association: gene-gene associations by differential expression of gene A following perturbation of gene B
Measurement: gene expression by L1000 assay

Increased expression (250):
CXCL14, HSPB1, FBLN1, SST, PDGFRA, ALDOA, PDGFRL, SERPINF1, SPINK1, AKR1C2, LUM, SEMA3C, SEPTIN10, CD320, UCP2, CFH, ENPP2, TXNDC9, DES, IL1R1, AKR1C1, MECOM, SDC2, AURKB, ASPN,
DCN, PSCA, MFAP5, L1CAM, COL6A2, MDK, ID1, CHGA, CHN1, HOXB2, POLR2I, COL15A1, CHAC1, RAMP1, TMEM14B, SCNN1A, SLIT2, ADH1B, FZD6, GULP1, SRPX, LIMCH1, CRIP2, LGALS13, HOXB7,
PTGER3, PCOLCE, MDFIC, GREM1, SRM, HOXC6, NVL, FABP6, LAMP5, MOXD1, MFAP4, TPPP3, RUVBL1, COL14A1, CDCA4, FGFR1, LOXL1, HLA-DPA1, PDZRN3, ANPEP, CDKN1C, COL3A1, JCHAIN, DPT, AKR7A2,
STC1, GNG11, MYBL2, USP13, MTA1, GNA11, PLA2G2A, DDR2, EGLN3, GAS1, MXRA8, TBC1D16, NPTX2, ASPH, GCHFR, OSR2, STMN2, NPY, ETFB, IFRD2, MEOX1, EEF1A2, SLC25A1, GLT8D2, HOXB6,
PPP1R1A, STEAP1, CRISPLD2, COMP, DTYMK, AKR1C3, KRT20, FABP4, BTG3, GPNMB, CILP, CENPM, NNMT, HADHA, FRZB, PLK1, NINJ2, PLLP, PLIN1, OIP5, HAT1, LRRC15, SPON1, LOX, SPRY1,
PLPP1, HSD17B2, ITIH5, RARRES2, RNASEH2A, PTGIS, GCG, DCXR, TMEM165, COL6A1, LAGE3, TPM2, CIDEC, UBL4A, CDCA3, NXN, PDE2A, HPGD, MYH11, ISYNA1, ADIPOQ, CEL, ESPL1, BAD, CBX6,
NUDT1, SIVA1, CDKN2C, CPE, ADAMDEC1, IARS2, UQCRC1, TENT4A, TBC1D9, PRDX2, OLFML3, PCP4, ATP6V0B, RCAN2, GPC3, CNN1, CXCL12, EPS8, TMX4, MRPL12, MGLL, CLTB, PLAT, RBX1, UXS1,
PIMREG, IL13RA2, FABP1, GAMT, CD36, MAEA, LYZ, AURKA, MMP11, SEMA3F, UGP2, TLCD3A, TMEM70, CHIC2, EXOSC7, PMCH, PLCB1, PLN, CHKB, BIRC5, SPC25, APLP1, PRRX1, TGFB3, GMDS,
ANGPTL2, DOCK1, PCGF2, TBCD, MMD, HMGB3, LTBP4, PSMB3, AKR1B10, GUCA2A, SNAP25, TAC1, APOB, ALG5, STAP2, GPX3, PEX2, RPA3, SCARB1, CCNB2, CLEC3B, EMP2, COMMD8, PAFAH1B1, C14orf132,
LAMA5, DEGS1, TMT1A, SKIC8, C1S, SREBF1, LGALS3BP, CIRBP, TMEM106C, CTSK, EIF4EBP1, IDH2, PRIM1, CHP2, QPRT, CHEK2, AGPAT2, VPS72, VBP1, CCNG1, IGF1, HOXD1, INSIG1, MYL9, POSTN

Decreased expression (250):
HMGCS1, LTF, S100A8, IRS2, S100A12, PTHLH, SERPINB2, BBOX1, TACSTD2, CSTA, CX3CR1, ADO, FCN1, HOPX, ABLIM1, NCF2, SERPINE2, SELL, SOX9, S100A9, CHI3L2, NFAT5, SERPINB5, SPINK2, PPBP,
RHOB, CXCL8, SIRPA, MCL1, IL1RN, KLK10, AMACR, AQP4, NCOA3, RELB, IFI27, GM2A, TARBP1, ARHGDIB, CEACAM6, DNAJA3, GLUL, GNA13, FGR, FABP7, LIPG, PNMA2, PTK2B, TNFSF10, GANAB,
SLC15A2, KDM5A, RAD23B, IPO7, PCTP, PEA15, TARP, NEAT1, MICAL2, LAMP3, ITGAM, KRT6A, COBL, HSPA5, ADM, C5AR1, OGA, ALCAM, MAFB, CXCL5, WASL, TLE4, GJA1, NPR3, BPGM,
BCL6, ALOX5AP, PHLDA1, KLHL24, XIC, KRT14, CNTN1, RPS26, NPIPB3, FPR1, ZBTB38, CDK14, MNDA, PRKCQ, SLPI, ALDH8A1, AP2B1, CRYAB, KCNJ16, KLF9, PTGER4, CHI3L1, ZBED2, ARMCX3, RNF167,
ENC1, MMP9, MMP8, ATP8B4, GSPT2, GABRP, SMURF2, AKAP12, PLBD1, CYBB, AQP1, TKTL1, RIN2, DNAJC10, MYB, SALL1, DSG3, TTC17, RAB8B, PI3, FOXC1, FCER1G, H2BC5, NRIP3, CEACAM8,
ANXA3, IFI6, PRF1, ZNF43, NFIL3, RAB14, SLCO1B3, RASGRP1, DTNA, SPRR1B, MAOB, NAMPT, CNOT4, SLC6A14, MS4A3, NEBL, CHST15, CYP4F3, GPRC5A, FN1, STK38, SFTPB, TLK2, KCTD12, KBTBD11,
HOMER3, CYP27B1, RNASE2, CTSD, AQP9, EDEM3, FKBP11, CXCL13, RFTN1, SLC27A2, STK38L, LAMC2, AGT, GLIPR1, ABAT, NDRG2, ZBTB20, EREG, SCEL, GZMB, PMP2, ELF5, CLCN3, TRIM22, ZYX,
HK3, NCF1C, TPP1, GZMA, FRS2, SLC4A4, GRN, JARID2, GBP1, SLC6A1, MACF1, TAOK3, SLC16A4, LEF1, PLAUR, SLC1A3, EGR2, SLC2A3, SYNE1, SCGB2A2, AHCYL1, GNAQ, SLC16A1, MKRN1, TREM1,
AUTS2, MT1X, AP1G1, PADI2, FGFBP1, MTCL1, HERC6, GABARAPL1, GAPVD1, ABCG2, STC2, PHLPP1, GAL, AREG, GFAP, TNIK, CHD7, FMO3, COCH, ID4, FEM1C, SOX4, PXDN, NCAN, BCL2A1,
TMEM267, SAT1, SERPINB9, MPO, TAL1, GSAP, RALGDS, CCDC6, RRBP1, ITK, RAB29, PDIA3, AOAH, MYL1, CST7, TLR4, CD14, SYT11, PITX3, KRT15, KCNJ15, LRRC59, B4GALT5, MSMO1, GALNT1

Gene list: ITPR1
inositol 1,4,5-trisphosphate receptor, type 1. This gene encodes an intracellular receptor for inositol 1,4,5-trisphosphate. Upon stimulation by inositol 1,4,5-trisphosphate, this receptor mediates calcium release from the endoplasmic reticulum. Mutations in this gene cause spinocerebellar ataxia type 15, a disease associated with an heterogeneous group of cerebellar disorders. Multiple transcript variants have been identified for this gene. [provided by RefSeq, Nov 2009] (NCBI Entrez Gene Database, 3708)
Link: https://ncbi.nlm.nih.gov/gene/3708
